TAGAP
Homo sapiens, Enrichr library LINCS L1000 CRISPR KO Consensus Sigs

Set type: genes differentially expressed after knockdown, knockout, mutation or overexpression of the named gene
Resource: https://maayanlab.cloud/sigcom-lincs/#/Download

Up-regulated or higher (241):
DCBLD2, MUC5AC, RNF144A, RHOB, DAZAP2, STN1, CETN2, ATF3, LPAR6, LY96, C1GALT1, RBP4, TNF, MSRB2, SORD, DDIT3, CD69, SORL1, AK4, VCAN, ALDH1A1, ICAM2, IL2RG, TPM4, PCTP,
ARHGEF3, ZDHHC6, CRIPT, STEAP1, SMS, HIPK3, CSRP1, PMAIP1, TMOD1, CYBRD1, GIMAP4, BAMBI, SERPINA5, SFRP1, ECD, KYNU, RGS2, COG7, CD55, ME2, PDE4B, MYOF, IFI16, CD53, SAMHD1,
UCHL1, FAR2, MRPL17, ITGB3, DHRS7, IL1B, TARBP1, HAUS4, COMMD10, APOBEC3G, CSGALNACT1, RIPK2, TPD52L1, MAL, B3GNT2, GLOD4, ODAM, KLK10, BTG2, GASK1B, ATP6V0E1, MYRF, RBKS, ALCAM, RCN1,
NAV3, TGFBR2, CD86, CTSS, DIRAS3, COG5, RBP1, MMP7, VEGFC, LYPD1, PLK2, STK38L, SCEL, TNFSF4, PPP1R15A, TRAM1, HPD, YIPF5, FZD6, KLK7, LTA4H, FOSL2, ERAP2, NCOA4, CD74,
POLB, TNFAIP8, CASP4, OSBPL9, CASP10, CAPRIN1, ZNF410, PLAC8, LCP2, OXSM, ADI1, SERPINB1, COX15, TIMM9, CCNG1, WT1, GYPC, CLDND1, APOL3, TMEM230, PLAUR, LAPTM4B, WFDC2, SELPLG, FRMD4B,
HBB, PDZK1IP1, EYA2, DEFB1, LGALS3, CASP7, MAX, PLAAT4, GPX1, LCN2, GABRP, ADPRM, SLPI, ITGA4, SHTN1, RTP4, GIMAP6, PHLDA1, DKK1, NMD3, PAK1, SERPINA3, APEX1, CASP8, ABITRAM,
ANXA3, GALNT6, CXCL8, SHOC2, CD48, IKZF1, GSTO1, AKR1C3, ARHGAP15, SCYL3, TNFSF10, KRCC1, CCL20, FXYD5, NQO1, KCTD12, LGALS3BP, ALDH3B1, FAM171A1, IFIT3, TDRD7, ADAM10, CPD, SVIL, TM4SF1,
CD1D, APOC1, SOAT1, DNAJB1, KLK6, CCR2, PRPF18, CTBS, SAR1B, SULT1C2, OPTN, PDGFC, GLIPR1, CITED2, DEPTOR, REEP5, IL6ST, LBH, GPR183, DHRS2, LAMC2, GPR65, TCTN3, TACSTD2, IL15,
CLDN10, RNF167, TRIM22, PRKCH, LIPT1, ANXA1, SERPINB8, SELL, GCA, CSTA, ELF3, NAT1, RNASET2, LMO4, AGPS, CCNB1IP1, GMPR2, HTR2B, CFI, PRKCQ, SERPINB2, EGR3, RGS10, TREM1, KDELR3,
HACD1, ALOX5AP, LTF, NMI, GPN1, ABLIM1, DYRK4, PREPL, CD46, CDC37L1, EVI2A, TSPAN8, DAPK1, RAB8B, SAT1, FHIT

Down-regulated or lower (247):
ABCA2, ABHD2, ACKR3, ACTA1, ACTG2, ADAMDEC1, ADCY1, ADGRF5, ADIRF, AEBP1, AGRN, AKR7A2, ALDH1L1, ANGPTL2, ANKRD11, APOD, AQP3, ARHGEF40, ARNT2, ASPN, ATP1A2, ATP2A2, ATP2A3, ATP5IF1, ATP5ME,
BAG6, BASP1, BRD2, BRD4, CA4, CASP2, CBX1, CBX6, CCL19, CCL21, CCNB1, CD209, CD320, CD36, CD40, CD72, CD79A, CDH17, CEACAM7, CFD, CHGB, CHP2, CILP, CLCA1, CLU,
COL18A1, COL3A1, COL6A1, COL6A2, COMP, CPE, CRY1, CTSK, CXCL14, CYP26B1, DACT1, DCLK1, DEFA5, DLG5, EEF1A2, EFHD2, ELN, EVA1B, FABP1, FABP4, FASN, FBLN2, FBXW12, FGFR3, FKBP11,
FLNC, FOXF1, FRZB, FSD1, FST, FSTL1, FZD10, GAL, GAPDH, GCG, GGA1, GJA1, GLA, GNA11, GNAS, GOLGA8A, GREM1, GSE1, HERC2, HMGB3, HNRNPA3, HNRNPL, HSD17B2, HSPB8, ID1,
IGF2BP3, IGSF3, INSM1, ISG15, ISYNA1, KCND3, KCNK3, KIAA0232, KIF1A, KLF13, KRT20, L1CAM, L1TD1, LAMA5, LAMB1, LEFTY1, LIMCH1, LOXL2, LPCAT1, LTBP4, LYPD3, MAEA, MAF, MAN1A2, MAOA,
MAP7, MARCKS, MBOAT7, MEP1A, MFAP2, MKNK2, MMP2, MMP3, MMP9, MS4A1, MTA1, MTCL1, MUC2, MYH11, NBPF10, NCOR2, NEFH, NETO2, NFKBIE, NNMT, NOTCH1, NOTCH2NLA, NUAK1, OBSL1, OLFM1,
OLFM4, PAX5, PAXIP1, PCGF3, PCK1, PCOLCE, PDGFD, PDGFRA, PDGFRL, PDLIM3, PDPK1, PHACTR2, PHF1, PLA2G2A, PLCB3, PLEKHM1, PLTP, PLXNA1, PLXND1, PMP22, PNISR, POU2AF1, PRDX2, PVALB, RABEP2,
RASGRP3, REG1A, REG1B, REG3A, REPIN1, RGS5, RHOBTB3, RTN2, SAMD4A, SCD, SCD5, SCG3, SCGB2A2, SDC2, SDC3, SELENOP, SEMA3F, SEMA6A, SERPINF1, SERPING1, SHOX2, SIDT2, SIKE1, SLC16A6, SLC20A1,
SLC24A3, SLC26A3, SLC29A1, SLC35D1, SLC38A1, SLC6A8, SLC75A1, SLCO4A1, SMARCC2, SPARCL1, SPON2, SPRY4, SREBF1, STC1, SWAP70, SYNGR3, TARDBP, TBC1D16, TCF4, TENT4A, TESK1, TFF3, THY1, TIMP3, TMEM158,
TMEM176B, TMSB15A, TNNT1, TOB1, TPD52, TRAF3, TRPS1, TSPAN13, TUBB4B, UBA1, UGT2B15, UGT2B17, USP7, VAMP1, VCP, VPREB3, WASL, WWC3, YBX3, ZBED1, ZG16, ZNF423
